Organism: Homo sapiens
Source: Enrichr library Sciplex Drug Perturbation Signatures 2025
Set type: genes differentially expressed after treatment with a drug or compound
Resource: https://jaspar.elixir.no/

Up-regulated or higher (500):
ABCC4, ABHD12, ABL1, ABTB3, ACLY, ACOT7, ACOX1, ACTN4, ACTR3, ACVR2A, AGR2, AHSA1, AK2, AKAP9, AKIRIN1, AKR1B10, ALDH1A1, ALDH3A1, AMIGO2, ANK3, ANKRD12, ANKRD16, ANKRD28, ANKS1B, ANO6,
AP1G2, AP1M2, AP2B1, APAF1, APBA2, APLP2, ARB2A, ARGLU1, ARHGDIA, ARHGEF3, ARID1A, ARID4B, ARMH3, ARNT2, ASAP1, ATAD2, ATAD2B, ATG9A, ATP2A2, ATP2B4, ATP6V1E1, ATP8B1, ATRX, ATXN10, ATXN2L,
AUP1, BAZ1A, BCL2L1, BICC1, BICD2, BICRAL, BRI3BP, BTBD10, BTBD7, C1QBP, CALM1, CALR, CAMKK2, CAMKMT, CANT1, CAPN1, CAVIN1, CCND1, CCND3, CCT2, CCT4, CCT7, CD151, CD59, CD63,
CDK5RAP2, CDK6, CDKAL1, CDS2, CELSR1, CEMIP2, CENPU, CEP126, CHCHD10, CHEK1, CHKA, CIP2A, CLIP2, CNKSR2, COBL, COL5A2, COTL1, CPEB2, CREBBP, CST3, CTSD, CUL3, CYB5R3, CYP4F3, CYRIB,
DBI, DCBLD1, DCBLD2, DCTN2, DDB2, DDX42, DDX46, DDX6, DFFA, DGKG, DGLUCY, DIAPH1, DNA2, DOCK5, DPP8, DPP9, DPYD, DRG2, DSCAM, DSCAML1, DSG2, DST, DZIP1, EFNA5, EIF2AK2,
ELMO1, EMC10, ENO1, EPB41, EPB41L4A, EPHB4, EPRS1, ERCC1, ERH, ERLEC1, ETFA, EVL, EVPL, EXO1, EXOC2, EXOC6B, FAM13A, FAM193A, FAT1, FAU, FBXO16, FBXO22, FBXW11, FDFT1, FHIT,
FLNB, FOCAD, FOXO3, FRAS1, FRMD5, FTH1, FTL, FXYD2, G6PC3, GALNT10, GAPDH, GART, GCLM, GCNT3, GDF15, GKAP1, GOLGB1, GON4L, GPATCH2, GPC6, GPHN, GPR107, GPRC5A, GPX2, GSK3B,
GTF2E2, GTF2IRD1, HDAC8, HM13, HMGA1, HNRNPD, HNRNPH1, HNRNPUL1, HOOK3, HPGD, HSD17B12, HSP90AB1, HSP90B1, HSPA4, HSPA5, HSPBAP1, HUWE1, IGF1R, IL1R1, IMMP2L, IMPDH1, INTS3, INTS6, IQGAP1, ITFG1,
ITGB1, ITGB5, ITM2B, ITPA, JMJD1C, KAT6B, KDM2A, KHDC1, KHSRP, KIAA1549, KIF16B, KIF1C, KIF5B, KIRREL3, KMT2A, KRT18, KRT19, KRT7, KRT8, KRT81, LAMP1, LAPTM4B, LARP4B, LAS1L, LDAH,
LEPROT, LGR4, LMNA, LPIN1, MACO1, MAML2, MAP1B, MAP3K13, MAP7D3, MARCHF6, MARCKS, MASTL, MCM7, MCOLN2, MDM2, MED13, MEF2A, MEGF8, METTL15, MGAT5, MGME1, MGRN1, MGST1, MLH3, MLLT3,
MPG, MPP3, MPRIP, MRPL37, MTBP, MVD, MYBBP1A, MYL12B, MYO1B, MYO1E, NARS2, NCOA2, NEB, NEDD9, NETO2, NF2, NFE2L1, NFKB1, NIPA1, NIPBL, NLN, NPEPPS, NPRL3, NQO1, NRCAM,
NSD3, NT5C2, NT5C3B, NUDT5, NUP107, NUP93, OAS1, OPN3, OSBPL8, OXSR1, PABPC1, PANK2, PAPPA, PARD3, PARD3B, PAWR, PBK, PCGF5, PCNA, PCSK5, PCYT1A, PDCD6IP, PFN1, PHACTR4, PHLDB2,
PIP5K1A, PKM, PKN1, PKN2, PLAA, PLIN3, PLPP1, POLA1, POLE2, POLK, POLR1A, POLR2L, PPDPF, PPIB, PPP3CA, PPP3CC, PPP6R3, PRKCE, PRKX, PRNP, PROC, PRRC2B, PRSS23, PSKH1, PSMD1,
PSMF1, PTBP2, PTMS, PTPRF, PTPRJ, PTPRM, PUS7, PVR, PWP1, RAB10, RACK1, RAP1GDS1, RBFOX2, RBL1, RBM47, RBMX, RC3H1, RCOR1, RDX, RNASE3, RNF217, RNGTT, ROCK1, ROCK2, RPAP2,
RPE, RPL11, RPL14, RPL18A, RPL35A, RPL37, RPL38, RPL7A, RPLP0, RPLP1, RPN2, RPS11, RPS2, RPS28, RPS29, RPS5, RPS8, RPS9, RPTOR, RRBP1, RSPO3, RTCB, RTN3, RTN4, RTN4RL2,
RUSF1, S100A10, S100A6, SAMD4A, SAMD5, SBNO1, SCARB1, SCARB2, SCD, SCD5, SCN8A, SDK2, SEL1L, SEL1L3, SERGEF, SERINC1, SERPINE1, SFTPA2, SHANK2, SHC1, SHLD2, SIAE, SIK3, SIPA1L3, SKAP2,
SLC17A5, SLC1A5, SLC25A16, SLC2A6, SLC35F5, SLC7A11, SLCO3A1, SMARCA1, SMIM44, SMURF1, SMYD3, SNF8, SNRPD2, SPECC1, SPIRE1, SPTBN1, SRBD1, SRSF7, STARD13, STK38, STRADB, STXBP1, SUCLG2, SURF4, SYMPK,
TAC4, TAF15, TAF3, TAX1BP1, TBC1D20, TBC1D22A, TBC1D5, TEAD1, TGFB1, THEM4, THOC7, TLK1, TMED9, TMEM117, TMEM135, TMEM178B, TMEM245, TMEM41B, TMEM87B, TMOD3, TMSB10, TMSB4X, TNFAIP1, TNFAIP8, TNRC18,
TNS3, TOR1AIP2, TPI1, TPM2, TRAM1, TRIM16, TRIP12, TRIP4, TTC7A, TTC9C, UBA2, UBB, UBE2D2, UBE2D3, UBE2H, UBE2M, UBL4A, UBR4, UGDH, UNC93B1, UQCRFS1, USP1, USP40, USP49, USP6NL,
UVRAG, VCAN, VCP, VOPP1, VPS72, WDFY3, WDR1, WWC1, WWOX, XPR1, YLPM1, YWHAQ, YWHAZ, ZBTB38, ZDHHC13, ZDHHC24, ZEB1, ZFP30, ZMYND8, ZNF148, ZNF251, ZNF367, ZNF398, ZNF445, ZNRF3

Down-regulated or lower (499):
SETX, GLG1, DIAPH2, CLIP1, RALGAPA2, CMSS1, FMNL2, SERINC5, TPR, SAMD4B, TMEM164, ACSL3, LMTK2, RHPN2, ICE2, RNF149, HNRNPDL, EHBP1, TUT4, FTO, POTEF, TNRC6B, ELL2, ABCD3, PPP1R10,
WDFY1, DYNC1LI2, BUD23, MYO18A, SNX14, LMBR1, RICTOR, SINHCAF, YWHAG, FBXO17, STXBP4, DDI2, AFF4, PRKD2, TGFBR2, NLGN4Y, TBL1XR1, PLEKHA6, NBEAL1, RBM23, BICDL1, RALGAPA1, CEP112, FOXN2, EIF5,
ARHGAP11B, ZMYM2, USP9X, HECTD4, CCSER2, BBX, DGKH, CDK12, GANAB, CLTA, NCOA6, DUSP16, FRMD3, SLC39A11, SPATS2, RBM14-RBM4, SMC3, SEPTIN7, LSM14A, CBL, CTNNA1, RBBP7, BICD1, CANX, RPS27,
HP1BP3, CDC27, DYNC1H1, KTN1, STIM1, EEA1, YWHAB, MAP3K14, LRP10, KCTD20, TIMM50, MAU2, AGFG1, IGF2BP3, RCOR3, MKI67, HGD, PLEKHA5, CYB5B, RPL5, RHOBTB1, HELZ, AOPEP, NUDCD1, LPGAT1,
PRKDC, SYNJ2, DLGAP4, RECQL, PPP1R9A, BTBD9, STX1A, RAP1B, TPM4, WAC, OSGIN2, OSBP, RAPGEF1, MAML3, BCAS3, SEMA4D, SMC5, NBAS, RPL36, UNC5D, SGCE, UBA52, ATP9B, ANKMY1, VPS8,
KDM5A, TGOLN2, MAPK8, USP34, KDELR1, DYRK1A, YAF2, FAF1, PLEC, ARHGAP5, PMM2, ARHGAP26, GPD2, ECE1, LUC7L3, TACC2, PAQR5, AGPS, PTPRK, ARIH1, FAM107B, GTF2IRD2B, COL4A3, TANC1, IRS2,
POFUT1, LCLAT1, ANKIB1, RBBP4, NRDC, DENND5B, NRP1, TMCC1, ZNF652, PRPF6, ERC1, ST3GAL2, SENP6, GLIS3, SEMA3C, DHDDS, GOLGA8B, ZFAND3, ELOF1, ZNF146, MORF4L2, PTK2, SFXN5, ST3GAL3, LRP6,
HERC4, MYO5C, ZNF800, PLCL2, ITGA3, ASH1L, SPATS2L, ZNF644, FBXL20, MEGF9, DYM, CACNA1D, MYCBP2, AVL9, NUMB, PTGR1, UBR5, NBEA, TACC1, AHI1, CAMK1D, MEIS2, MAN2A1, SNTB2, CPEB4,
DOCK10, KIF13B, ADCY8, EIF3A, ARFGEF3, KIF11, SH3D19, MGLL, NFATC2IP, HLCS, POM121, KPNA1, TARS3, FSTL4, SLC25A43, CBX5, RNF38, LATS1, RABEP2, LRMDA, AK1, POM121C, SCMH1, MKLN1, MLEC,
RPS17, AGAP1, ZNF254, TNRC6A, PARPBP, SLC30A9, EVI5, THSD4, TBC1D8, KLF5, KAT6A, HEATR1, ARHGAP42, KIAA0232, PLXNA2, FYCO1, TMTC2, TBL1X, POMP, SPAG9, LARGE1, SYNE2, KANSL1, PUM2, KDM3B,
AUTS2, ARHGAP12, AP1G1, CEP95, PDIA4, CENPF, TCF12, GPR135, PDE10A, SVIL, TBC1D14, CSGALNACT1, NUCB1, SLC38A1, ARFGEF2, PELI2, ATXN2, ADNP, MTUS1, SGCD, TASOR, PTPN12, KHDRBS1, ATP1B3, TRAPPC8,
UEVLD, TMBIM6, URI1, THSD7A, SULT2B1, CDC42BPA, ARRB1, ARIH2, KMT2C, CADM2, OLA1, PPP2R5E, PLS3, ACIN1, TRIO, YIPF4, PTAR1, PYGB, RASAL2, PALLD, LRBA, HSP90AA1, OSBPL9, ABCC3, MPHOSPH9,
SLC35F3, SMAD3, MLLT10, WIPF2, NFAT5, NCOR1, DKK1, AGO2, ACACB, TSC2, VPS35L, PHIP, VMP1, NUP214, CELF1, HSDL2, TOP2A, ENAH, SMC6, CSTPP1, XRCC5, LRP8, MYOF, LIMS1, TADA2A,
CNTNAP3B, BCL7B, ALCAM, ATP13A3, SMARCC1, FBXO38, USP36, GPCPD1, MYADM, TBC1D12, HDGF, NOL10, GPATCH8, PRKCA, SCAI, SRFBP1, SMAD2, NEO1, MBTD1, NKIRAS2, USP33, ARID1B, TRRAP, RUSC2, DNAJC5,
KPNA4, PHKB, VPS54, ERGIC1, COPA, LRRFIP1, TFPI, FANCI, SLA2, LNX1, PRKRIP1, WWP1, DHRS3, WWTR1, SETD2, OPHN1, PIBF1, NRAS, NEDD4, CRIM1, KNTC1, UBE2Q2, CNTN1, RBM33, EGLN1,
CTNND1, PDCD11, COP1, TXNRD1, CEP350, ZFAND5, SRPK2, NSUN6, ATE1, ZNF496, ARL15, SCAF11, FCGBP, KIAA1958, AMBRA1, NR4A1, GSE1, NKTR, RPS21, YY1, DIP2B, MYO9A, GALM, TRIM33, TSPAN14,
MTFMT, SHPRH, CDC42SE2, PDE7B, RPL23A, ERRFI1, LONP2, RNF111, ETV6, GSPT1, VPS53, CDC25C, BDNF, ZSWIM5, RRN3, ARID2, MDM4, ROBO1, TFRC, ZC3H3, METAP2, HIP1, MUC5AC, SAMD8, RPS16,
KIF13A, PDXDC1, WARS1, PPM1B, CALU, PAPOLA, BIRC6, AKAP13, CLDN2, ADNP2, H3-3B, SPPL3, FILIP1, SLC23A1, PTPN4, BAZ1B, PLAUR, SRRM1, OSBPL10, CRK, PDLIM5, WDR62, ABL2, GLYR1, PCDHB16,
SERPINA2, DCAF10, ELF2, NFE2L2, NFATC3, PDZD8, MLPH, SRRM2, MACROH2A1, IER3, TUBB4B, PLCB1, FAF2, NCOA3, PON3, CEACAM6, AKAP1, CENPE, MCU, RAI1, DPY19L1, NDFIP1, ZBTB20, IDH1, PPP4R1,
EZR, MSH2, BCAS1, RORA, HIBADH, MUC5B, MYO10, XRRA1, NSD1, PAN3, ALDH2, COL4A5, STAM2, AKT3, ASXL1, PON2, COMT, DNAAF9, MACF1, KLHL20, RERE, SMOX, ERC2, MAST4

Set: A549 DIVALPROEX SODIUM 10UM 24H
